# Benzbromarone

Organism: Homo sapiens
Source: Harmonizome dataset DeepCoverMOA Drug Mechanisms of Action
Set type: drug perturbation
Association: gene-small molecule associations by differential expression of gene following small molecule perturbation
Measurement: protein expression by mass spectrometry

High expression (99):
- PIP (prolactin induced protein)
- LZTS1 (leucine zipper tumor suppressor 1)
- MCOLN3 (mucolipin TRP cation channel 3)
- AZGP1 (alpha-2-glycoprotein 1, zinc-binding)
- MSLN (mesothelin)
- HSP90AA4P (heat shock protein 90 alpha family class A member 4, pseudogene)
- PAG1 (phosphoprotein membrane anchor with glycosphingolipid microdomains 1)
- RGN (regucalcin)
- CLTCL1 (clathrin heavy chain like 1)
- TACC2 (transforming acidic coiled-coil containing protein 2)
- LCP1 (lymphocyte cytosolic protein 1)
- ENO1 (enolase 1)
- PCLO (piccolo presynaptic cytomatrix protein)
- ZFYVE1 (zinc finger FYVE-type containing 1)
- FBXO41 (F-box protein 41)
- B2M (beta-2-microglobulin)
- CETN1 (centrin 1)
- VIM (vimentin)
- PALB2 (partner and localizer of BRCA2)
- CPAP (centrosome assembly and centriole elongation protein)
- NAIF1 (nuclear apoptosis inducing factor 1)
- BBS7 (Bardet-Biedl syndrome 7)
- MCOLN1 (mucolipin TRP cation channel 1)
- COL17A1 (collagen type XVII alpha 1 chain)
- TMEM64 (transmembrane protein 64)
- PIWIL2 (piwi like RNA-mediated gene silencing 2)
- TMSB10 (thymosin beta 10)
- WWC3 (WWC family member 3)
- YBX3 (Y-box binding protein 3)
- SPC24 (SPC24 component of NDC80 kinetochore complex)
- IFRD1 (interferon related developmental regulator 1)
- BARD1 (BRCA1 associated RING domain 1)
- RPE (ribulose-5-phosphate-3-epimerase)
- ZNF286B (zinc finger protein 286B (pseudogene))
- POLR2I (RNA polymerase II subunit I)
- SLC20A1 (solute carrier family 20 member 1)
- BPHL (biphenyl hydrolase like)
- NUCB2 (nucleobindin 2)
- PFKFB1 (6-phosphofructo-2-kinase/fructose-2,6-biphosphatase 1)
- CCDC15 (coiled-coil domain containing 15)
- KDM5D (lysine demethylase 5D)
- NDOR1 (NADPH dependent diflavin oxidoreductase 1)
- CEP295 (centrosomal protein 295)
- CORO1A (coronin 1A)
- ZNF250 (zinc finger protein 250)
- NOP16 (NOP16 nucleolar protein)
- CAMK1 (calcium/calmodulin dependent protein kinase I)
- CALM2 (calmodulin 2)
- STAB1 (stabilin 1)
- KLHL23 (kelch like family member 23)
- TRIP10 (thyroid hormone receptor interactor 10)
- PRR3 (proline rich 3)
- HAUS7 (HAUS augmin like complex subunit 7)
- HNRNPU (heterogeneous nuclear ribonucleoprotein U)
- MCFD2 (multiple coagulation factor deficiency 2, ER cargo receptor complex subunit)
- WDR7 (WD repeat domain 7)
- TESC (tescalcin)
- MRC2 (mannose receptor C-type 2)
- GJC1 (gap junction protein gamma 1)
- ZNF57 (zinc finger protein 57)
- ZFAND3 (zinc finger AN1-type containing 3)
- TBC1D2 (TBC1 domain family member 2)
- ZNF672 (zinc finger protein 672)
- PACRGL (parkin coregulated like)
- MYCBP (MYC binding protein)
- TNS1 (tensin 1)
- NCBP1 (nuclear cap binding protein subunit 1)
- TYW2 (tRNA wybutosine-synthesizing protein 2)
- MYL6 (myosin light chain 6)
- ITGB8 (integrin subunit beta 8)
- BNIP2 (BCL2 interacting protein 2)
- FBRSL1 (fibrosin like 1)
- ATP6V1F (ATPase H+ transporting V1 subunit F)
- TTPA (alpha tocopherol transfer protein)
- RPLP1 (ribosomal protein lateral stalk subunit P1)
- CCHCR1 (coiled-coil alpha-helical rod protein 1)
- ANKRD2 (ankyrin repeat domain 2)
- LRFN1 (leucine rich repeat and fibronectin type III domain containing 1)
- NNT (nicotinamide nucleotide transhydrogenase)
- GPN3 (GPN-loop GTPase 3)
- HAUS1 (HAUS augmin like complex subunit 1)
- TANC2 (tetratricopeptide repeat, ankyrin repeat and coiled-coil containing 2)
- NHS (NHS actin remodeling regulator)
- F3 (coagulation factor III, tissue factor)
- PKHD1 (PKHD1 ciliary IPT domain containing fibrocystin/polyductin)
- GLI2 (GLI family zinc finger 2)
- SNIP1 (Smad nuclear interacting protein 1)
- ARMC7 (armadillo repeat containing 7)
- PPP1R3D (protein phosphatase 1 regulatory subunit 3D)
- CRPPA (CDP-L-ribitol pyrophosphorylase A)
- UCHL5 (ubiquitin C-terminal hydrolase L5)
- NADK (NAD kinase)
- TNNC2 (troponin C2, fast skeletal type)
- DOHH (deoxyhypusine hydroxylase)
- DTWD2 (DTW motif tRNA-uridine aminocarboxypropyltransferase 2)
- MEX3C (mex-3 RNA binding family member C)
- TIMP2 (TIMP metallopeptidase inhibitor 2)
- PLAAT3 (phospholipase A and acyltransferase 3)
- HSPA8 (heat shock protein family A (Hsp70) member 8)

Low expression (100):
- SRD5A3 (steroid 5 alpha-reductase 3)
- MRPS18C (mitochondrial ribosomal protein S18C)
- CORO2B (coronin 2B)
- RHBDF1 (rhomboid 5 homolog 1)
- TMEM14C (transmembrane protein 14C)
- STEAP2 (STEAP2 metalloreductase)
- ZCRB1 (zinc finger CCHC-type and RNA binding motif containing 1)
- TMEM231 (transmembrane protein 231)
- PEX16 (peroxisomal biogenesis factor 16)
- SLC9A1 (solute carrier family 9 member A1)
- NCOR1 (nuclear receptor corepressor 1)
- SLC12A5 (solute carrier family 12 member 5)
- H2AC25 (H2A clustered histone 25)
- KDELR1 (KDEL endoplasmic reticulum protein retention receptor 1)
- DNAJC6 (DnaJ heat shock protein family (Hsp40) member C6)
- TECR (trans-2,3-enoyl-CoA reductase)
- OTULINL (OTU deubiquitinase with linear linkage specificity like)
- CSNK1G3 (casein kinase 1 gamma 3)
- HMCN1 (hemicentin 1)
- B3GNT2 (UDP-GlcNAc:betaGal beta-1,3-N-acetylglucosaminyltransferase 2)
- USP12 (ubiquitin specific peptidase 12)
- TMEM11 (transmembrane protein 11)
- RELCH (RAB11 binding and LisH domain, coiled-coil and HEAT repeat containing)
- PIP5K1A (phosphatidylinositol-4-phosphate 5-kinase type 1 alpha)
- ELP6 (elongator acetyltransferase complex subunit 6)
- TEC (tec protein tyrosine kinase)
- GGPS1 (geranylgeranyl diphosphate synthase 1)
- PTP4A2 (protein tyrosine phosphatase 4A2)
- HACD2 (3-hydroxyacyl-CoA dehydratase 2)
- GALNS (galactosamine (N-acetyl)-6-sulfatase)
- WASF3 (WASP family member 3)
- SGSH (N-sulfoglucosamine sulfohydrolase)
- BBS9 (Bardet-Biedl syndrome 9)
- HBA1 (hemoglobin subunit alpha 1)
- CEP72 (centrosomal protein 72)
- SYT17 (synaptotagmin 17)
- SGMS2 (sphingomyelin synthase 2)
- SERPINI1 (serpin family I member 1)
- MSI1 (musashi RNA binding protein 1)
- HRAS (HRas proto-oncogene, GTPase)
- SGSM3 (small G protein signaling modulator 3)
- SGCB (sarcoglycan beta)
- TTC7A (tetratricopeptide repeat domain 7A)
- TBC1D32 (TBC1 domain family member 32)
- LRRC41 (leucine rich repeat containing 41)
- ZNF354A (zinc finger protein 354A)
- BTBD3 (BTB domain containing 3)
- GOLPH3 (golgi phosphoprotein 3)
- IQCJ-SCHIP1 (IQCJ-SCHIP1 readthrough)
- ALG6 (ALG6 alpha-1,3-glucosyltransferase)
- TAF4B (TATA-box binding protein associated factor 4b)
- MRE11 (MRE11 double strand break repair nuclease)
- PHLDA2 (pleckstrin homology like domain family A member 2)
- SNX13 (sorting nexin 13)
- RPL10L (ribosomal protein L10 like)
- PIK3R1 (phosphoinositide-3-kinase regulatory subunit 1)
- TRIM9 (tripartite motif containing 9)
- RTN2 (reticulon 2)
- APPL2 (adaptor protein, phosphotyrosine interacting with PH domain and leucine zipper 2)
- FEZ2 (fasciculation and elongation protein zeta 2)
- PCBD1 (pterin-4 alpha-carbinolamine dehydratase 1)
- ZBED5 (zinc finger BED-type containing 5)
- RAB2A (RAB2A, member RAS oncogene family)
- MAST1 (microtubule associated serine/threonine kinase 1)
- PRKACA (protein kinase cAMP-activated catalytic subunit alpha)
- TMEM184C (transmembrane protein 184C)
- EXTL2 (exostosin like glycosyltransferase 2)
- TNFRSF6B (TNF receptor superfamily member 6b)
- RAC3 (Rac family small GTPase 3)
- TFDP2 (transcription factor Dp-2)
- AGFG2 (ArfGAP with FG repeats 2)
- ZBED6 (zinc finger BED-type containing 6)
- ABTB1 (ankyrin repeat and BTB domain containing 1)
- ZC3H4 (zinc finger CCCH-type containing 4)
- TIA1 (TIA1 cytotoxic granule associated RNA binding protein)
- TXNDC17 (thioredoxin domain containing 17)
- CTU1 (cytosolic thiouridylase subunit 1)
- MZT2B (mitotic spindle organizing protein 2B)
- PROCR (protein C receptor)
- SPPL2A (signal peptide peptidase like 2A)
- CHTF8 (chromosome transmission fidelity factor 8)
- FGGY (FGGY carbohydrate kinase domain containing)
- ASAH1 (N-acylsphingosine amidohydrolase 1)
- PROM1 (prominin 1)
- CUEDC1 (CUE domain containing 1)
- ZNF92 (zinc finger protein 92)
- MPZL2 (myelin protein zero like 2)
- FGB (fibrinogen beta chain)
- ZNF658 (zinc finger protein 658)
- VPS51 (VPS51 subunit of GARP complex)
- NR4A1 (nuclear receptor subfamily 4 group A member 1)
- RAC1 (Rac family small GTPase 1)
- GPAM (glycerol-3-phosphate acyltransferase, mitochondrial)
- C7 (complement C7)
- ZNG1A (Zn regulated GTPase metalloprotein activator 1A)
- DPYSL3 (dihydropyrimidinase like 3)
- CLIP4 (CAP-Gly domain containing linker protein family member 4)
- GMPPB (GDP-mannose pyrophosphorylase B)
- AUP1 (AUP1 lipid droplet regulating VLDL assembly factor)
- HNRNPA3 (heterogeneous nuclear ribonucleoprotein A3)

Link: https://pubchem.ncbi.nlm.nih.gov/compound/2333
